Organism: Homo sapiens
Source: CM4AI KOLF21J CRISPRi Gene Perturbation Atlas, Harmonizome

Up-regulated genes (231):
AARS1 ABCA8 ABCB11 ACKR1 ACP4 AKR7L ALX4 ANGPTL6 ANGPTL8 ANKRD18A ANKRD22 ANXA13 APOBEC4 APOH ARFGAP1 ARHGAP36 ASAH2 ASCL2 ASIC3 ATL1 BAHCC1 BATF BCOR BIN1 BPIFB1
C10orf67 C11orf16 C17orf113 C1orf146 C1QL4 C1QTNF8 CAPNS2 CATIP CCNI2 CD1C CD28 CD33 CD3D CDH22 CDHR4 CDHR5 CEACAM20 CENPK CEP295NL CEP55 CERKL CFAP65 CFAP97D1 CFAP97D2 CH25H
CHAD CHRDL2 CIMIP2A CLCN1 CLDN22 COL6A5 COL9A3 COPS2 CRADD CRIP1 CRYBB2 CSF1R CSNK2A2IP CST5 CYP4F12 DGAT2 DGKD DKK4 DMTN DNAAF1 DNAH6 DND1 DOCK11 DROSHA DUOX2
DYDC1 DZIP1L EBF2 EFCAB3 EPHA8 EPX ERCC6L2 ERICH3 ESCO2 F2RL2 FAM131C FAM177B FAM186A FAM90A12 FANCD2 FBXO39 FCER1G FRAT2 GCGR GIPC3 GMFG GPC1 GSTT2B H3-7 HAUS2
HPCA HS2ST1 IFITM10 IL13RA1 IL17REL IL23R IL5RA INSM1 IP6K3 IYD JMJD6 KCNC2 KCNH3 KCNK17 KCNK4 KIAA0232 LAP3 LGI1 LIN28B LMAN1L LMOD2 LMOD3 LOC102723971 LOC107986837 LOC122539214
LOC124901449 LRRC61 LTBP4 LY96 LYL1 MAGEA3 MDM2 MMP12 MMP20 MMRN1 MSMB MYOZ2 NBAS NHERF4 NKAIN2 NPC1L1 NPPA NRGN NUDT8 OOSP1 OR52E8 OR52N1 OR56A1 OR5V1 OTOP2
OTP PALS1 PCDHA7 PCDHGA11 PDF PDIA2 PDIA6 PFN4 PIN4 PLCZ1 PLEKHG5 PLEKHO1 PLPP4 PMP2 PRKAG3 PRKCZ PRR18 PRRT4 PRSS55 PSG8 RBP3 RHAG RHOJ RNASE9 ROBO4
ROPN1L S100A5 S100G SALL1 SASH3 SCN2B SERPINB5 SETSIP SH2D1B SHH SHOX2 SI SKOR2 SLC16A6 SLC18A1 SLC22A11 SLC39A11 SLC45A2 SLC6A13 SLITRK6 SLX1B SMIM32 SOWAHA SPDYE11 SPDYE6
SPINK13 SPOCK2 TAS2R5 TBX3 TFAP2A THEMIS TIGD3 TMC4 TMEM132C TMPPE TPPP TREML1 TRIM29 TRIM42 TRPV5 TSPAN8 TUBB8 UBE2U UGT1A7 VWA5A VWA5B2 WNT7B XBP1 ZDHHC4 ZIC4
ZMYND10 ZNF512 ZNF575 ZNF609 ZNF654 ZNF710

Silenced gene: SHCBP1
